Organism: Homo sapiens
Source: Harmonizome dataset Tahoe Therapeutics Tahoe 100M Perturbation Atlas
Set type: drug perturbation
Association: gene-drug perturbation associations by differential expression of gene following drug perturbation
Measurement: gene expression by RNA-seq

Increased expression (100):
- IGFBP3 (insulin like growth factor binding protein 3)
- MYH9 (myosin heavy chain 9)
- COL6A3 (collagen type VI alpha 3 chain)
- FN1 (fibronectin 1)
- SERPINE1 (serpin family E member 1)
- HMGA2 (high mobility group AT-hook 2)
- GLIS3 (GLIS family zinc finger 3)
- CD44 (CD44 molecule (IN blood group))
- VCL (vinculin)
- FLNA (filamin A)
- IGF2 (insulin like growth factor 2)
- CDH13 (cadherin 13)
- HSP90AA1 (heat shock protein 90 alpha family class A member 1)
- RBMS3 (RNA binding motif single stranded interacting protein 3)
- IMMP2L (inner mitochondrial membrane peptidase subunit 2)
- EXOC4 (exocyst complex component 4)
- CXCL8 (C-X-C motif chemokine ligand 8)
- RASAL2 (RAS protein activator like 2)
- FAT1 (FAT atypical cadherin 1)
- HDAC9 (histone deacetylase 9)
- ASPH (aspartate beta-hydroxylase)
- PRELID2 (PRELI domain containing 2)
- KYNU (kynureninase)
- EXT1 (exostosin glycosyltransferase 1)
- SAMD4A (sterile alpha motif domain containing 4A)
- CDK6 (cyclin dependent kinase 6)
- PSD3 (pleckstrin and Sec7 domain containing 3)
- THBS1 (thrombospondin 1)
- TNS3 (tensin 3)
- SPTBN1 (spectrin beta, non-erythrocytic 1)
- FBXL7 (F-box and leucine rich repeat protein 7)
- PPFIBP1 (PPFIB scaffold protein 1)
- INTS6 (integrator complex subunit 6)
- CALD1 (caldesmon 1)
- CRIM1 (cysteine rich transmembrane BMP regulator 1)
- MYOF (myoferlin)
- PLOD2 (procollagen-lysine,2-oxoglutarate 5-dioxygenase 2)
- SETBP1 (SET binding protein 1)
- DCBLD2 (discoidin, CUB and LCCL domain containing 2)
- HNRNPA2B1 (heterogeneous nuclear ribonucleoprotein A2/B1)
- MAP4K4 (mitogen-activated protein kinase kinase kinase kinase 4)
- PTPRM (protein tyrosine phosphatase receptor type M)
- ERBIN (erbb2 interacting protein)
- SRRM2 (serine/arginine repetitive matrix 2)
- RAD51B (RAD51 paralog B)
- ZSWIM6 (zinc finger SWIM-type containing 6)
- ROBO1 (roundabout guidance receptor 1)
- PTK2 (protein tyrosine kinase 2)
- CD55 (CD55 molecule (Cromer blood group))
- ERC2 (ELKS/RAB6-interacting/CAST family member 2)
- MACF1 (microtubule actin crosslinking factor 1)
- SEMA5A (semaphorin 5A)
- ABL1 (ABL proto-oncogene 1, non-receptor tyrosine kinase)
- HUWE1 (HECT, UBA and WWE domain containing E3 ubiquitin protein ligase 1)
- SRGAP1 (SLIT-ROBO Rho GTPase activating protein 1)
- PDE4D (phosphodiesterase 4D)
- TIMP3 (TIMP metallopeptidase inhibitor 3)
- EFNA5 (ephrin A5)
- WNK1 (WNK lysine deficient protein kinase 1)
- IQCJ-SCHIP1 (IQCJ-SCHIP1 readthrough)
- FMNL2 (formin like 2)
- C3 (complement C3)
- NAV1 (neuron navigator 1)
- RIGI (RNA sensor RIG-I)
- ATP2B4 (ATPase plasma membrane Ca2+ transporting 4)
- SLC4A7 (solute carrier family 4 member 7)
- WNT5A (Wnt family member 5A)
- ZNF638 (zinc finger protein 638)
- NHS (NHS actin remodeling regulator)
- PDLIM5 (PDZ and LIM domain 5)
- KPNA4 (karyopherin subunit alpha 4)
- CDH11 (cadherin 11)
- VEGFC (vascular endothelial growth factor C)
- SMURF1 (SMAD specific E3 ubiquitin protein ligase 1)
- MICAL2 (microtubule associated monooxygenase, calponin and LIM domain containing 2)
- HIVEP3 (HIVEP zinc finger 3)
- PDGFC (platelet derived growth factor C)
- EHBP1 (EH domain binding protein 1)
- SYNPO (synaptopodin)
- PTPRG (protein tyrosine phosphatase receptor type G)
- SLC38A2 (solute carrier family 38 member 2)
- CUX1 (cut like homeobox 1)
- METTL15 (methyltransferase 15, mitochondrial 12S rRNA N4-cytidine)
- SDK1 (sidekick cell adhesion molecule 1)
- PCM1 (pericentriolar material 1)
- LAMC1 (laminin subunit gamma 1)
- TRIO (trio Rho guanine nucleotide exchange factor)
- ITGA5 (integrin subunit alpha 5)
- RAI14 (retinoic acid induced 14)
- MKI67 (marker of proliferation Ki-67)
- TJP1 (tight junction protein 1)
- NCAPG2 (non-SMC condensin II complex subunit G2)
- SOX5 (SRY-box transcription factor 5)
- AKAP12 (A-kinase anchoring protein 12)
- TAS2R14 (taste 2 receptor member 14)
- DUSP6 (dual specificity phosphatase 6)
- STXBP5 (syntaxin binding protein 5)
- ANKRD11 (ankyrin repeat domain 11)
- SLC8A1 (solute carrier family 8 member A1)
- MAGI3 (membrane associated guanylate kinase, WW and PDZ domain containing 3)

Decreased expression (100):
HSPA5, HSP90B1, B2M, MT2A, HLA-B, NAMPT, GAPDH, TMSB10, SPARC, NDRG1, PDIA3, GOLGA4, P4HB, ERO1A, ARRDC3, PGK1, TMEM165, P4HA1, WSB1, VIM, PTMA, FTL, CANX, HLA-C, H3-3B,
SEC31A, RAB1A, LMAN1, SDC4, LGALS1, TRA2A, CALR, ZNF395, SEC24D, KCNMA1, TGFBI, ZC3HAV1, STC1, PDIA6, HYCC1, FTH1, LDHA, PDIA4, ELL2, COPB1, PKM, POLR2A, KMT2E, FAM13A, NOP58,
SRP54, TFG, ESYT2, CADM1, HSPA9, AP3B1, LOC112694756, IARS1, UGCG, PTGES2, TENT5A, LOX, GARS1, SEC24A, SUCO, TMEM158, SOD2, KDM5B, RBM39, COL1A2, GNAS, SETD5, EIF2AK3, CLINT1, UBA6,
EIF1, RPL34, RPL35A, AFF4, KCTD9, PRRC1, S100A6, ZCCHC7, COPA, ZMYND8, GLG1, RINT1, HERPUD1, HIF1A, TAX1BP1, HDLBP, SCARB2, MYADM, ACBD3, ANKIB1, ANXA5, ANXA2, TXNIP, CD99, SEPTIN7

Gene list: Pyridoxine (hydrochloride)_SW 1088
Pyridoxine (hydrochloride) perturbation in SW 1088 cell line (Tahoe Therapeutics)
